BRD-K55857083
Homo sapiens, Harmonizome dataset LINCS L1000 CMAP Chemical Perturbation Consensus Signatures

Set type: small molecule perturbation
Association: gene-small molecule associations by differential expression of gene following small molecule perturbation
Measurement: gene expression by L1000 assay

Increased expression (67):
- PLSCR1 (phospholipid scramblase 1)
- NR2E1 (nuclear receptor subfamily 2 group E member 1)
- TESPA1 (thymocyte expressed, positive selection associated 1)
- ITPKB (inositol-trisphosphate 3-kinase B)
- ERMAP (erythroblast membrane associated protein (Scianna blood group))
- PARM1 (prostate androgen-regulated mucin-like protein 1)
- CTNNA2 (catenin alpha 2)
- HEPH (hephaestin)
- PPP4R4 (protein phosphatase 4 regulatory subunit 4)
- TRIB2 (tribbles pseudokinase 2)
- MRPS2 (mitochondrial ribosomal protein S2)
- RHD (Rh blood group D antigen)
- DNAJC9 (DnaJ heat shock protein family (Hsp40) member C9)
- MMP13 (matrix metallopeptidase 13)
- SAT1 (spermidine/spermine N1-acetyltransferase 1)
- APLNR (apelin receptor)
- COQ4 (coenzyme Q4)
- TMEM8B (transmembrane protein 8B)
- PRKD3 (protein kinase D3)
- BSN (bassoon presynaptic cytomatrix protein)
- MRPS16 (mitochondrial ribosomal protein S16)
- CNKSR2 (connector enhancer of kinase suppressor of Ras 2)
- SLCO5A1 (solute carrier organic anion transporter family member 5A1)
- DYNC1I1 (dynein cytoplasmic 1 intermediate chain 1)
- DYNC2LI1 (dynein cytoplasmic 2 light intermediate chain 1)
- PLIN4 (perilipin 4)
- BIN2 (bridging integrator 2)
- RAC2 (Rac family small GTPase 2)
- PCDH17 (protocadherin 17)
- TSPO2 (translocator protein 2)
- FAR2 (fatty acyl-CoA reductase 2)
- NECAP1 (NECAP endocytosis associated 1)
- PSTPIP2 (proline-serine-threonine phosphatase interacting protein 2)
- STARD3 (StAR related lipid transfer domain containing 3)
- ZNF835 (zinc finger protein 835)
- CAMK2G (calcium/calmodulin dependent protein kinase II gamma)
- IRAG2 (inositol 1,4,5-triphosphate receptor associated 2)
- DLGAP2 (DLG associated protein 2)
- NRN1 (neuritin 1)
- RADX (RPA1 related single stranded DNA binding protein, X-linked)
- KCNN3 (potassium calcium-activated channel subfamily N member 3)
- SLC37A4 (solute carrier family 37 member 4)
- CDH9 (cadherin 9)
- MC2R (melanocortin 2 receptor)
- VCAM1 (vascular cell adhesion molecule 1)
- NALF2 (NALCN channel auxiliary factor 2)
- GFI1B (growth factor independent 1B transcriptional repressor)
- ELP5 (elongator acetyltransferase complex subunit 5)
- CA1 (carbonic anhydrase 1)
- CD34 (CD34 molecule)
- TRAF3IP2 (TRAF3 interacting protein 2)
- HPGDS (hematopoietic prostaglandin D synthase)
- RAVER2 (ribonucleoprotein, PTB binding 2)
- OLFML2B (olfactomedin like 2B)
- SLC1A3 (solute carrier family 1 member 3)
- HLA-C (major histocompatibility complex, class I, C)
- RMDN3 (regulator of microtubule dynamics 3)
- PNMT (phenylethanolamine N-methyltransferase)
- CHST1 (carbohydrate sulfotransferase 1)
- TMEM242 (transmembrane protein 242)
- HCCS (holocytochrome c synthase)
- PAEP (progestagen associated endometrial protein)
- PRY (PTPN13 like Y-linked)
- MAPKAPK5 (MAPK activated protein kinase 5)
- ST6GAL1 (ST6 beta-galactoside alpha-2,6-sialyltransferase 1)
- TRMT44 (tRNA methyltransferase 44 homolog)
- ACTN1 (actinin alpha 1)

Decreased expression (75):
NUP85 NVL TNFRSF21 WASHC4 PCDHB3 HOOK2 KIT DEGS1 GGA3 PRPSAP1 LRIG2 FOXF1 MYOZ1 TNNC2 MMP2 SHMT1 JPT1 ZNF804A SUMO4 LDOC1 GPATCH1 HYAL4 ENO3 LLGL2 GPD1
BPHL PLAAT3 LUZP2 MEAK7 TUBA3D NGDN DOK2 SLC12A2 ESRP2 KLHL41 ZNF250 NUP160 DPYD POLR2I IL17B HRC ATF2 ATP2A1 SVIL CDC42EP4 CASD1 EVPL PPFIA2 NAT9 TMEM51
TNNI1 ZSCAN9 APOBEC2 ADIPOR2 PAPSS2 SASH3 SAP30BP ARHGAP29 MYL11 ABCA11P CCNL2 DOCK10 STIP1 FBXO42 SYNM TBL2 TTC23 KCTD2 CSRP3 FZD2 IL36A CDR2L ADGRG6 GLT8D2 TREH
